Gene set: Papillary Carcinoma of the Thyroid C0238463 human GSE3678 sample 306
Species: Homo sapiens
Database: Enrichr library Disease Perturbations from GEO
Study: GSE3678
Set type: genes differentially expressed in disease samples or models against controls
Resource: http://www.ncbi.nlm.nih.gov/geo/

Up-regulated or higher (308):
RPS8, SLC25A37, GPR137B, C4A, ZMAT3, DTX4, COL8A1, GGCT, RPS19, RPL36, FOXQ1, INSR, RAB27A, DDIT4, LINC00623, FN1, DHRS3, PPP1CB, OCIAD2, RPL8, IGFBP5, GBP3, LURAP1L, MUC1, CXCL14,
LRRK2, DBI, MPZL2, CLIP4, INMT, COL5A2, SFRP2, RPLP0, EEF2, MBOAT2, TMEM212, ANXA2P2, PSAP, UBE2E2, FRMD3, IRS2, SNX15, CDH3, RPL7A, NME1-NME2, HNRNPU, MB, PROS1, CLU, PAQR7,
KCNJ2, MSN, WDR86, LOC101928988, GABRB2, TRAK2, RPL12, MRC1, TMEM100, TACSTD2, ZNF217, NXN, LAMB3, DEGS1, COL1A2, IGF2BP2, PCSK2, CD63, CCND1, SFRP4, RBBP8, RASA1, LDOC1, H2AC18, C3,
LCN2, RASEF, RCC2, COXFA4L3, SPOCK1, ISCU, MEFV, ARHGAP36, NPC2, MXRA5, C2CD4A, TSC22D1, S100A1, DSP, SNX22, NMU, SYTL5, CCNG1, VAT1, NEAT1, CHPT1, C10orf95-AS1, CRABP2, TAX1BP3, CTSH,
PRSS2, RPL14, IRF2BPL, PDGFA, H2AC6, MTMR11, RPS2, RPS6, STRA6, CHST2, DAPL1, TMSB4X, CIAO2A, ST3GAL5, S100A16, TGFBR1, SLC20A1, PLS3, DCSTAMP, TCIM, LTBP1, CLDN1, TIAM1, CHI3L1, CD55,
SFTA3, GDF15, TMSB10, CA3, SHROOM4, ITGAV, TPD52L1, BHLHE40, TENM1, COL6A3, XPR1, PDLIM1, CITED1, ARMCX6, ATP11A, TNFRSF1A, S100A11, SLC34A2, MYO6, ETV5, MT-ND2, NDUFS5, TRIM22, HSD17B7, CHST15,
KLK7, LUM, EEF1A1, EPS8, GAS5, RPS27L, SHISA5, ANXA1, TSPAN13, AHR, EEF1A1P9, RPS4X, SLC39A10, ZCCHC12, ALDH1A3, FAM161B, SLC35D4, HLA-A, LGALS3, STRADB, IGFN1, RPL4, SLC5A3, HLA-B, CD47,
TMEM98, RAD23B, HLA-C, QPCT, KCNS3, LOC728825, SLPI, CTHRC1, POSTN, COL5A1, HEY2, MT-CO2, PARP4, UPP1, SERPINA1, SLC17A5, GALNT7, UNC5CL, KIAA0894, DAPK2, TGFBI, SDC4, MAP2, GTF2IRD1, LRP4,
COL1A1, SGK3, RPL13AP6, SLC35F2, HLA-DPA1, ERP27, TMEM163, SERINC5, ZNF528, MED13, MLLT11, PNMA1, B2M, PAM, TMPRSS4, CYP1B1, PPL, S100A4, LPAR5, LOC100289333, CTSC, CDC25B, AMOT, PRR15, COL3A1,
NICOL1, CST6, MAP3K1, MET, DCAF6, LMO3, EFR3A, OPHN1, COLCA1, HIF1A, EEF1B2, WDSUB1, MXRA8, LIPH, CTSB, ARMCX3, GPNMB, SFN, AP3S1, LAMP5, KLHL2, PDLIM4, SMIM14, PDGFC, THBS2,
PERP, LOC100130429, PRSS23, TSTD1, DDB2, BASP1, MT-CO1, TIMP1, RPL3, FAM111A, KLK10, MYH10, IGSF1, TPT1, PLAG1, ATIC, PAPLN, SCG5, GARS1, GPX1, FTH1P5, SPARC, MRPS6, NELL2, LGALS1,
APLP2, MT-ND4, INHBA, ACVR1, FTH1, RPL13A, CDK2AP1, LONRF2, ASAP2, BHLHE41, KHDC4, WARS1, DUSP5, PRICKLE1, SFTPB, SYCP3, ANXA2, LCN12, IQGAP1, BGN, S100A6, ZNRF2, MT-ND6, SDC1, TBC1D2,
PRSS3P2, G0S2, CAMK2N1, ZNF835, CDC42EP3, CDH2, SH2D4A, DUSP6

Down-regulated or lower (292):
ACKR1, ACTB, ADD3, ADIPOR2, ADIRF, AFAP1L2, AIF1L, AKAP12, ALDH1A1, ALDH2, ALDH9A1, AMOTL2, ANKRD13A, APOBEC3B, APOD, APOLD1, ARC, ARHGAP6, ARL14, ASAH1, ATF3, ATF4, ATP5F1B, ATP6V0E2, BCAM,
BEX3, BIK, BMP2, BTG2, C11orf96, C16orf54, C16orf89, C7, CALR, CAV1, CAVIN2, CCDC9B, CCL14, CCL2, CCL21, CCN1, CCN2, CD24, CD302, CD69, CD81, CDH16, CDH5, CFD, CGNL1,
CHCHD10, CITED2, CNN2, COL9A3, COX6C, COX7B, COX8A, CPQ, CRABP1, CREG1, CRY1, CRYAB, CRYBG3, CSGALNACT1, CSRP1, CYTOR, DCN, DCXR, DEK, DENND6A, DEPTOR, DIO1, DIO2, DSTN, DUSP1,
DUSP14, EFEMP1, EGR1, EGR2, EMP1, ENPP1, ENTREP1, EPAS1, ERO1B, ERRFI1, F3, FABP4, FAT1, FAXDC2, FBLN7, FBXO46, FCGBP, FDCSP, FHDC1, FHL1, FMOD, FOS, FOSB, FREM2, FXYD6,
GABARAPL3, GADD45A, GADD45B, GCSHP5, GJA1, GOLGA8H, GPAT3, GPD1L, GPR183, GPX3, GRAMD2A, GSTM1, GSTM2, HBB, HERPUD1, HMGN2, HSBP1, HSP90B1, HSPA5, ID4, IER2, IFITM1, IFITM2, IFITM3, IFT25,
IFTAP, IGFBP7, IGFBPL1, IL33, IL6, INPP5J, IP6K3, IPCEF1, IRS1, ITM2A, IYD, JCHAIN, JUN, JUNB, JUND, KCNAB1, KIT, KLF10, KLF4, KLF6, LBR, LGMN, LIFR, LIMCH1, LIPG,
LMAN2L, LMO2, LOC100288985, LOC100505584, LOC100507328, LOC100507507, LOC100507564, LOC100508426, LOC100508591, LOC100509558, LOC283588, LOC646736, LONRF3, LRP2, LRRC8D, LTF, LUZP6, MAFB, MAFF, MAGEH1, MAGT1, MANF, MAT2A, MATN2, MBD6,
MEF2C, MIR22HG, MMP19, MPPED2, MT1E, MT1F, MT1G, MT1H, MT1HL1, MT1X, MT2A, MTCH1, MTMR4, MYADM, MYL6, NDRG1, NDUFA1, NFIA, NIPSNAP2, NME7, NPIPB5, NUAK2, NUCB2, OAT, OTOS,
P2RY8, PALM2AKAP2, PCP4, PDIA4, PDIA6, PEBP1, PKD1P1, PKHD1L1, PLEKHH1, PLSCR4, POLI, PPARGC1A, PPP1R13B, PRAG1, PRDX1, PTCSC1, PTGDS, PTMA, PXDC1, RAB10, RAD51L3-RFFL, RAP1GAP, RCAN1, REEP5, RGS2,
RTN3, SACM1L, SDC2, SDCBP, SEC62, SELE, SELENBP1, SGK1, SHLD2, SLC16A2, SLC19A2, SLC25A25, SLC25A44, SLC26A4, SLC26A4-AS1, SLC26A7, SLC38A2, SLC66A2, SLC7A6, SLCO2A1, SMAD9, SOD3, SORBS2, SORD, SPARCL1,
SPTBN1, SPX, SRSF2, ST6GALNAC2, STARD7, STC1, SUMF2, TBC1D4, TCEAL2, TCEAL9, TCF4, TDRD9, TFCP2L1, TFF3, TG, TMEM178A, TMEM184C, TOB1, TOMM7, TP53INP2, TPO, TPST2, TRIM16, TSHR, TUSC1,
TXNL1, UBB, UBC, UPF2, USP54, UST, WASF3, WBP1L, WFS1, YIPF1, ZBED2, ZBTB2, ZFP36, ZFP36L2, ZFPM2, ZNF580, ZNG1F
